# GSE136396 ColdSensitive-Insen Mm Hypothal

Organism: Homo sapiens
Source: Enrichr library Diabetes Perturbations GEO 2022
Set type: genes differentially expressed in disease samples or models against controls
Resource: https://appyters.maayanlab.cloud/#/Gene_Expression_T2D_Signatures

Down-regulated or lower (201):
ABI3BP, ABTB2, ADAMDEC1, ADAMTS15, AFAP1L2, ANKRD1, ANO3, AREG, ARHGAP25, ASCL1, AVP, BATF2, BCAN, BSX, CASKIN2, CASP7, CAV1, CCDC125, CCDC74A, CCR3, CCR5, CDC42EP1, CDC42EP3, CDKN1C, CEBPZOS,
CHTF18, CMBL, CNGA2, COL15A1, COL4A6, COL6A1, COL6A2, CPQ, CPXM1, CRCT1, CRIP1, CRTAP, CSPG4, CST9, DAB2, DCDC2B, DHX58, DNAH5, DND1, DOC2A, EFS, EPHB3, EVA1B, FABP7, FAM114A1,
FAM47E, FBXL13, FERMT3, FGFR3, GAL3ST1, GATA5, GCDH, GLB1, GP6, GPR139, GPR160, GPR17, GPR37L1, GPR63, GPRC5A, GPSM2, GPX7, HAVCR2, HEY2, HORMAD2, HSBP1L1, HTR7, HTRA1, HTRA3, ICAM2,
IGSF21, ING2, INHBB, IRF5, IRX1, IRX2, ISG20, ITGB8, ITK, JAG1, KCNE1, KCNG2, KCNJ4, KCNK7, KIF15, KRT14, KRT6A, LHPP, LMOD2, LPCAT2, LRTM2, LUZP2, MACROD1, METRN, MFSD2A,
MMP2, MOXD1, MR1, MROH6, MRPL23, MSRB1, MYBPC3, MYH3, NANP, NMBR, NNMT, NPY, NTN1, OLIG1, OLIG2, OXT, PARP10, PCDH18, PCDHA3, PCDHA8, PCDHB3, PDGFRA, PDLIM4, PELI2, PHF19,
PIDD1, PIK3C2G, PIP5KL1, PLEKHF2, PLPPR1, PROK2, PSRC1, PTAFR, PTGER4, PTGS2, PTPRQ, RAMP1, RAMP2, RASL11B, REEP4, RGCC, RIN2, RPRML, S100A1, S100A13, SAXO6, SCRG1, SEMA3D, SH2D6, SH3BP4,
SHPK, SLC13A5, SLC16A9, SLC22A12, SLC22A13, SLC25A35, SLC35F2, SLC38A3, SLC45A2, SLC5A7, SLCO1C1, SMCO3, SNRNP25, SNTB1, SNX33, SOX8, SPATA33, SPRY1, SST, SSTR4, SUSD5, SWAP70, SYDE2, SYTL3, TAF1C,
TBC1D8B, TCP11, TGFA, TH, TIMM10, TM6SF2, TMEM100, TMEM215, TMEM238, TNFRSF11B, TNK1, TPSG1, TPTE, TREM1, TRPM8, TTR, TYW2, UNC5CL, UST, VCAN, VGLL3, VKORC1, WFIKKN1, WNT7A, WNT7B,
ZCCHC24

Study: GSE136396
